Organism: Homo sapiens
Source: Enrichr library Drug Perturbations from GEO 2014
Set type: genes differentially expressed after treatment with a drug or compound
Resource: http://www.ncbi.nlm.nih.gov/geo/

Up-regulated or higher (2660):
HOXA6, HAP1, CAPS2, PFDN4, PLAU, DET1, OR2B3, BGN, LOC644172, CLC, SCARNA16, AMBN, PLEKHG4, SPACA4, KLHL24, CD209, COL12A1, OGT, TMEM18, PGR, SIGLEC14, NUAK1, MDGA1, KLF11, CREB1,
AK8, SGPL1, SYT11, ZNF75A, TGFB2, FCGR2B, TUT4, PTPRS, CYP1B1, LYZL2, PABPC1L2B, USP11, EPGN, NR1D2, TGM5, CEBPG, APOBR, IRF2BP1, CPB1, SLC39A11, FLJ30064, EEF1A1, KIR3DS1, HBG2, TBL1X,
UPK3B, RPL23AP32, PCDHB10, LDB1, ZDHHC17, METRNL, PSAT1, TMEM37, FLJ44124, MIR224, SLC15A2, L3HYPDH, XAF1, MRGPRX3, SUDS3, LOC388796, TULP3, LARS1, SLC25A45, CNTNAP1, ECI1, BCL11A, MMRN2, VASN, LOC254028,
VILL, XBP1, LMO4, SNORA65, SNHG32, SPANXA2-OT1, PRDX6, DBX2, GGT7, MAP7, SFRP4, LRRIQ3, LOC645752, ITGB8, MIR382, PRO2012, TMEM229A, SNORD78, CD226, BRIX1, MBD6, MGAT5, CPEB1, NDN, SLC7A5,
C1orf220, OR2Z1, H3-5, TRIM74, PYROXD1, SAV1, BRD8, MIR3667HG, TARS3, GJB1, ITGB2, ID2, CNST, MIRLET7C, ZSCAN16, PXDN, UNC5CL, PADI2, NES, DAAM1, TTC5, NUDT6, OR2AE1, GOLGA6C, INPP5K,
ATP6V0E2-AS1, ISCU, ZNF362, FBXL20, LTK, LAD1, SNORA1, LOC399904, WASHC1, MERTK, MCRIP1, ST6GAL2, CDKN2B, CIRBP, HCST, PCDHB11, LOC100128310, OSBPL3, CDHR4, CORO2B, MLLT3, SNORA14B, LY6S-AS1, LRPAP1, PARD6G,
LOC284581, FAM138D, SMAD1, WDSUB1, SETD4, AMBP, MARVELD2, RUNDC3B, TNNT2, SREBF2, ZFPL1, CRIM1, MSANTD1, LOC283693, FCGR3B, POMT1, EIF1B, DDR2, NTF3, EPSTI1, TCF7L2, EPHB4, STT3A, PKP4, ULK1,
CASKIN2, NBPF22P, LOC339524, HMGN2P46, ZBTB21, NCOA7, IGHG1, RAB39B, FAM86B2, CCL4, BST1, ZNF568, DPH6, CALB2, OR3A3, EPDR1, FLJ46365, ADAMTS6, CES1, KLC2, EHBP1, OSBPL6, SNORD49A, MSTN, MCAM,
ASNS, TSGA10, LPCAT2, TMEM222, HLA-A, ENOX2, LOC645212, LOC654433, RND3, SCUBE3, TM7SF2, LYPD1, DYNC1LI1, MAGOHB, SLC39A6, SERPINH1, LOC255411, OTOL1, BCO1, RNF5P1, ADAM20, HK2, BBS4, SNORD113-4, RNF19B,
MRPS31P5, TRAPPC6B, GARS1, MFAP4, TRA2A, ZNF469, MRC1, LITAF, AARS1, DAGLB, MIR134, MARS1, JHY, THOC5, EPB41L2, RIPPLY1, ZNF844, MIR183, CDC6, MIR492, TEX13A, DENND11, LGALS17A, SLC3A2, C15orf32,
LONP1, LRRC2-AS1, KLHL30-AS1, SNORD113-3, GPR18, BMAL2, WIPF2, CD151, SRMS, HBCBP, TEX47, SLC1A5, PLEKHF1, PCIF1, KCNJ5, PEAK1, DNASE1, GAN, CLDN11, MYOC, USP29, MIR23A, AP4E1, SIRT7, CDC42BPA,
ARHGEF9, FLJ16126, CCDC66, DPRX, NGF, TYW2, ABCC1, H2AZ2, EFNA5, CALML3, TWF2, OR4M1, PDZRN4, ADAM19, AKNA, SYT9, ERBIN, KDM5C, OR56A5, USP6NL, OR5K2, ADGRF3, EPHA5, SMO, GYPC,
BIN3-IT1, CAP2, GOLGA2P10, KRTAP5-3, SLC23A2, RSL24D1, PBXIP1, IL7R, TMEM184A, TBC1D22B, KAZN, ANK1, GKAP1, CACNA2D3, GTF2IRD1, POLL, IRGC, ADAMTSL5, METTL15, FYRD1, EPAS1, PREPL, MUC7, KIR2DS5, UMODL1,
EIF3F, LGALS12, CCDC90B, TTC28, RERG, BSDC1, AKIP1, PLBD1, SMAD3, SSPN, LUZP1, ADGRL2, FGF18, ACSS3, DEFB116, RAB30, SLITRK6, TP53, MIR99A, FDXR, MEG3, CDC42EP1, KLRA1P, RHEBL1, UBR4,
MIR194-2, LOC727849, WNT8A, S100A12, DXO, KCNG1, C21orf91, LOC100130275, SNORD34, HSD3BP4, LGI1, KRT9, ZNF674, IVL, KRT81, SPTAN1, SEMA3A, HRNR, SLC6A13, CD24, STK40, IMPDH2, SLC7A14, PDE6G, ZBTB10,
RAB28, MIRLET7D, PRSS12, FAT4, HS6ST1, SLC39A14, TMEM182, TKT, RAB7B, ABTB1, RASSF3, MMP3, OR10G2, GUCY1A2, GIMAP6, CXorf65, APOBEC2, GALNTL6, TMEM217, RMND1, PPM1E, SLC9A8, LOC100288884, RPLP0, SLC8A2,
MIR101-1, TIMCC, RNF208, KDM4A, ATE1, FAM156B, DPP4, SNORD74, C4orf46, AEN, TINAGL1, LOC100130691, USP44, MIR27B, GOT1, TMEM200A, PCDHB2, SULF1, RAB32, COLQ, IGHM, TENT5A, SEPTIN11, JARID2, IFT38,
FAM30A, SOFU1, SLC25A28, LOC284861, MIR196A2, HIF1AN, NIM1K, SNORA7A, NEURL4, MTO1, MED22, UCA1, FAT3, OR4D9, ITIH3, MLH3, KRTAP4-3, PCDH19, SPAG7, MRPL2, GAREM1, MIR105-2, COMT, MICAL3, ABCD2,
RPSA2, MIR509-3, PLXNB2, OR10A6, METTL22, ZNF528, CSAD, SPEG, LINC02693, OLIG3, ETFRF1, SCGB1D2, SLFN5, SNORD79, IGDCC4, CES2, HACL2, TNFRSF19, MTMR8, LYPD6B, RIPOR2, NDRG1, POLR3D, MOP-1, TMEM156,
FSCN3, TBX15, ALDH3A1, CRELD1, SLC23A3, VARS1, CYP2E1, WDR73, SLC35G5, ZNF667, KIAA1549, OGA, DRC1, C6orf52, MORN1, PRR23C, KIRREL3, AIG1, SNORA13, NFASC, P2RX6, OSR2, CREB3L1, CALCOCO1, MDK,
SERTAD4, USP43, NPNT, DSE, NQO1, GHITM, PDLIM2, STK32B, TRUB1, SETDB2, IQSEC3, KRTAP5-4, LCN1, PARD3B, NECTIN3, DZIP3, PCDHB9, MIR7-2, DCLK3, ERBB3, PPP2R5B, CERKL, SLC26A11, TMEM116, INA,
TNP2, ADM2, LRP12, CCR10, URGCP, NBR2, SOCS6, RIC1, SLC7A11, CNTNAP2, VDR, LY6G6D, GDAP2, CPE, CYP11B1, SUMF2, MIR431, NARS1, RPS6KA5, TMEM268, TYR, HNF1A-AS1, DPF2, FAT1, SLC14A1,
WDR45B, LYPD6, SYNE1, NSUN4, WDR6, VPS36, PRR3, MARCHF4, TMEM91, LOC100131826, SNORD83A, LRP5, ZDHHC3, CPZ, PRR4, SEC63, HEXA-AS1, ROPN1L, GSTZ1, SNORD116-28, EPB41L4A-AS1, SH2D4A, CCDC122, FLT1, LOC100129112,
HEATR6, UQCC3, TRIP6, FTSJ1, SNORD12C, PPIEL, FAM169A, FLJ46120, FBLL1, RGMB, CEP20, TMEM232, OR7E37P, ZNF181, TAT, OPTC, KRR1, TXNDC12, BDKRB1, GPT2, CYP2U1, SPSB1, POSTN, SAMD5, SNORD75,
KCNJ1, GORAB, RABGEF1, KDM3A, HLA-DMB, ATP6AP1L, ZNF713, MFAP5, ZNF749, CREB5, ZNF285, GAS5, ME1, IGBP1P1, OR10D1P, MIR410, SPDYE7P, CPSF4L, ERP29, IGFBP6, LURAP1L, OR6K3, SIK3, ALDH1A3, DCLK1,
HEATR9, EID3, TLE4, SNORA5A, ARRDC4, BCL2, MN1, SLC35E2A, AP1S3, UBE2E2, SMCO2, SNX21, ZBTB22, CD34, QSOX2, ZNF610, ZFTRAF1, MBD3L3, OR7E154P, MIR223, PYDC2, GPBP1L1, SULF2, CSTL1, PXYLP1,
NGRN, TUFT1, NAF1, FLJ36848, PIK3C2B, SLC6A9, SPIN3, GLYATL2, CPSF4, PHLDA3, SPOP, CYP51A1, DYNC1I1, ZNF425, ALKBH8, FLJ46363, RAPGEF2, IGKC, HKDC1, CNPPD1, SLC75A1, KRTAP21-1, NLE1, OR10H1, LOC100129312,
DLX2, GMDS, MYG1, LOC442075, NICN1, MRM2, BSND, CORO2A, RPTOR, PRKCE, MIR191, MIR202, NID2, AFAP1, IL16, FST, AVPI1, SNORD38A, FDFT1, RASSF4, CD5L, CD274, FLJ44838, BOK, LMAN2L,
RORC, GNAT2, CTIF, CDKN1B, ALPK1, BRF2, IGSF8, SLC1A4, LTB4R2, ABCA2, RPRD1A, SPHKAP, DUXAP9, PTPN13, RELA, DOCK3, SORBS2, AMER2, DAPK1, ENC1, PLPP3, GABARAPL3, AMIGO1, FILIP1L, PBRM1,
FLNB, MIR150, FLJ38576, ZBTB18, PAMR1, TMEM41B, LRRTM4, WRNIP1, CARMN, KLF2, SEMA4C, CCDC121, RIIAD1, NBEA, TLCD4, SYTL2, RETREG2, ATP13A3, GDF15, RPN2, KRT33B, TIAM1, BTG3, TARS1, BDNF,
EGF, OR4D11, DKFZP434F142, OR51G1, KRTAP5-2, LRRC37A2, ZC3H7B, EPHB2, SNORA25, ZBTB5, POM121L4P, MECOM, DNAJC28, KCNJ16, ANKS3, SERPINB2, ANKRD31, ADAMTS12, CHID1, FXYD4, TIMP3, MIR99AHG, OR1S2, PRKAR2B, GFPT1,
TMEM229B, CLEC4G, XCL1, PER2, CCDC9B, NEUROD2, IGF2BP2-AS1, CMAHP, UCK2, ADGB, C17orf58, RRAS2, UBXN2B, DENND10, CPA2, KRT18P55, KCNJ2, OR3A1, LOC285033, FNIP2, LRRC4, CPN1, OR7C2, PRSS2, CD55,
QNG1, C12orf42, ZHX2, MIR184, LRIG1, KMT2A, PCDHB13, LOC100996333, FAM153CP, EHD1, ADAMTS9, CD69, LOC100128644, SEMA3C, TGFBR1, SLC25A51P1, PYCR1, PIGG, CIART, LOC728323, COQ7, LINC02908, PPIL6, UPK1A, CSRP1,
SNORD52, PHF8, CPED1, ZC2HC1C, POFUT2, PGM5P2, LPAL2, EYA4, GDAP1, RNF122, FNDC3B, PRIMPOL, EPC2, CDON, NOP53, PPDPF, SNORA38, OR6V1, TMEM17, PSG1, TCP10L2, BYSL, CST1, ELN, PXK,
TXNRD1, SNORA5C, RBMY1D, GSDMA, AMIGO2, MSC, CREG1, HHIPL2, TRIM45, TTLL13, SNORA70C, ADSS1, PELI1, PRH1, PRKCZ, SNORD114-2, SNORD105, CYTH2, SLC38A9, CFAP69, NRIP1, EXOC6, PAWR, CDH18, PDE3A,
TRPC4, AK9, HSPA9, PKD1L1-AS1, EXOSC8, MSL3B, TSPAN16, ZNF460, LOC100134822, INSR, CD70, SEL1L, TMEM237, OSGIN1, TLL2, SPATS2L, ZNF212, RHBDD1, CHRNA7, CLEC4C, PTGS2, CAAP1, LINC02210, MRPL10, UBAC2,
ARSI, NIBAN1, PPM1A, OLR1, SLC35E2B, SPIRE1, PRICKLE1, LINC00469, PABIR1, DNTTIP1, ROBO2, LOC389765, GTF2IRD2B, CXCL16, ZSCAN5A, DND1, RAPGEFL1, FMOD, CDC40, NSFL1C, TCP11L2, DHCR7, SCCPDH, FRG2C, VDAC2,
MAN2C1, GGCX, ZNF740, LRRN4CL, MRPL49, MIR517C, ALPP, ABCA15P, LTBP4, CATSPER3, OR51E2, CYP11B2, TGIF2, GLIS2, SC5D, DOK3, NEMP2, ARL17B, AKAP6, SNHG3, GIP, PHGDH, AMZ2P1, FAM86FP, MIR218-1,
RPL18A, CHST10, CLIP1, LOC280665, ADAM20P1, CCDC80, FAM27E5, TOR3A, MUS81, CCPG1, TTC7A, NIPAL3, WNT2B, BTN2A1, ZNF419, KRT14, ADIPOR1, INSYN1, EPHB3, ZKSCAN1, GOLGA6L10, ERLIN2, FAM220A, KLF3-AS1, CLU,
DUSP16, TMEM267, RB1CC1, DPF3, RHOBTB3, SNORD116-6, KCNE2, PGRMC2, TXNIP, XPO6, MANEAL, GLRB, RASA1, AZGP1, PTPRJ, RMND5B, LOC100507646, LINC02901, AQP10, SNORD95, CCR7, CTSC, GCC1, TTC4, CAPSL,
RNMT, TAAR6, NIBAN3, STOML1, TMEM52B, ZNF263, CARS1, LDB2, FAM138E, KAT8, NTRK2, PFKFB3, ERBB4, WDR27, DHCR24, SEMA3E, CYP3A43, OR1S1, CYP27C1, MIR153-1, KIAA0232, KLF12, MPND, PNPLA3, ERCC6L2,
SIDT1, NIPA1, NR3C2, TCTN1, ATP9A, MIR26B, STXBP6, HECW2, SOX6, MED12, PCSK5, PDCD1LG2, METTL4, GRIA3, SLC2A9, TMPRSS6, RFTN1, HSP90B3P, RIC8A, LRSAM1, CDK6, KLF7, MKRN2, PODN, TSPAN12,
KRTAP20-1, LAPTM4A, FLJ23519, TRAF4, ARID5A, BLTP3A, RAB33A, KIAA0319, ADRA2A, ADAM21, TTLL7, NLRP7, SIPA1L2, EFNB3, CBX7, TRIM16, MYEF2, SNORD36B, LOC100128288, RABGGTB, PVR, IFRD1, CCER1, UNKL, ZNF767P,
LIN28A, UBXN11, FLI1, PLPP5, HECW1-IT1, RIN3, PDYN, MIR199A1, MYH11, LOC399898, RHOB, EPPIN, TOM1, MAB21L1, OR52M1, RFPL1, SRXN1, LOC100133920, CRIPT, NDFIP2, LTF, CDKN1A, FRY, KRTAP5-9, MOV10L1,
ERMAP, ZNF594, PRPSAP1, MUC12, TMEM47, LYPD5, UTS2, LOXL4, CHPF, LINC00328, SNORA40, ZMAT1, CAMK1D, XAGE5, SLC26A9, LOC100132764, NIPAL1, AKTIP, GDF5-AS1, ITGA8, ZFPM2, ENTREP2, GALNT13, PPP1R9A, UBIAD1,
ACTC1, HECW1, WDR25, COQ5, MIR197, NR1H2, ENOX1, MIR98, KLF5, FLJ45950, TRPS1, FOXJ1, ACTA2, CARF, VCAM1, RNF6, STX5, LOC100506571, ANKRD34C, ZCWPW1, SLPI, ARSJ, PSG8, ZNF502, PLAC8L1,
LOC441956, TMEM242, NUDT1, FAM27B, VEGFA, LIMCH1, SCN8A, GUCA2B, XAGE-4, GPR162, MMP26, NEK10, INHBE, ATP8A1, SNORD45C, ZNF300P1, C16orf46, FZD7, RFX3, MAGIX, MYLK, TNFRSF11B, ADAMTS14, TNFRSF10B, MIR323A,
ADGRE3, PIGO, MKNK2, EIF1, ATXN1, MIR181A2, ARL14EP, LOC100271836, EBF3, CHRNG, MIR3074, ODAD2, ZFAND2A, INPP5B, ARHGAP35, FXYD1, DEDD2, CHIC2, SEPT5-GP1BB, ATMIN, SYNPO2, ZNF676, DEPP1, NCKAP5L, TNFSF4,
FILIP1, DSTYK, NEBL, TGM1, GTPBP2, HCN1, ABCG2, BAMBI, LOC440894, PCDHB7, ZSCAN21, PHF1, TWNK, CDHR3, RPP25L, COL8A2, GFRA1, GALNT17, PCDHGB4, KCNQ5, TRIM22, CHP2, ZNF334, KCNK5, LOC51145,
KRTAP4-4, C2orf42, IL6, ZFP69B, PCDHB5, BMP2K, CDK3, OR52E8, SNORD5, MAK16, ALG1L9P, MIR154, ZNF29P, GRB10, NLRX1, CEP57, KRTAP5-10, RASGRP1, CNNM4, MAP3K19, LOC100132247, SLC29A3, YIPF4, HMGN2, EXT1,
RAD23A, CENPT, WWC2-AS2, RASSF2, MAP2K6, PTPRCAP, ZNF280B, PRSS57, ABL1, SLC7A1, SESN2, TRIM39-RPP21, ANKRA2, RAD23B, COL4A2, CHST15, LOXL2, VN1R1, DLGAP1-AS1, OR8D2, CYP1B1-AS1, GUCY2F, STAG1, KRTAP5-7, RTP2,
FCGR1CP, LXN, KHDC1L, NCSTN, FAIM2, OR8K3, TAPT1, LRG1, NCOA2, FAM3B, CD52, ASAH2B, HLA-C, HTRA3, LFNG, LOC100128292, LAMA5, NPDC1, GOLGA8H, MAST2, POU2F3, ERVH48-1, KRT19, PLBD2, RAD52,
RABGGTA, VLDLR, LILRA2, XAGE3, TMEM205, NCF2, MBTPS2, TAFA1, LSAMP, F2RL2, HSP90AA5P, CCN5, SCIMP, KIT, KLHL25, FOLR1, GOLGA6L5P, ALPL, SNORD45B, FAM110B, DIPK1A, MARF1, LOC388022, OSER1, LRRC37A11P,
PMAIP1, FLJ40453, EIF5, PTPN7, MGARP, DMGDH, SNORD116-22, LOC100507388, RNF185, PSPH, RIMKLB, MORN4, PDE4DIP, IL5, KRT18, CES1P1, METAP1D, FXYD2, GRIN2A, GHR, ZSCAN31, TIAM2, KLHDC2, WARS1, BSG,
PPDPFL, OR8K1, PRAG1, RNF145, EXOSC6, KDM7A, TCF21, CEACAM19, NMT2, RBM48, CSTA, ESM1, KCNJ6, CFAP144P1, C6orf132, H4C5, SCARNA17, PIR, KEAP1, MTHFR, LOC646513, CCND2, LOC100130876, LINC01547, KRTAP5-1,
CHTF8, LCA5, RILPL1, MID1, EAPP, LINC01000, GPX2, PRNP, FLJ40852, CCDC89, TAC1, KCNH7, GADD45A, LOC728392, TES, LOC284023, RFX2, KCTD11, MIR136, DLG1, OR7A17, OR5A1, PINK1, ADTRP, PALM,
KCNE4, HCLS1, RNF150, LOC400968, MC4R, PTP4A3, ASIC1, EPRS1, LINC00272, GPC1, ITFG2, TSEN15, OGFOD2, GPR21, ABHD16A, BTK, OR4F13P, UGT2B7, ATF3, C22orf23, ZRANB1, HNRNPA0, SNORD59A, EPHB1, SNORD15A,
WNT1, SLC37A3, HSP90B1, ABHD17A, DYRK3, STAC, ST3GAL3, AGTR1, MFSD8, GRIPAP1, LGR4, AKIRIN2, AMMECR1L, RNASE3, ZCCHC4, RNF187, PTPRM, DLC1, OR6C3, KCTD16, SARS1, EDN1, COXFA4L2, PTX3, RNF146,
KRT16P1, DNHD1, BPGM, ASPSCR1, SNORD45A, DCHS1, SDC1, ZNF501, RAB11FIP4, FLRT2, ZNF442, INTU, RUNX1T1, PLA2G2C, RSKR, SGMS1, DNM1P46, TIMM44, HAPLN4, ALDH3A2, ZNF627, SLC9B1, WDR18, RAB38, SLC41A1,
AGT, GPR135, KCNMB4, JAZF1, TDP2, AMOTL2, P3H2, FAM229B, PM20D2, NUCB2, SLC16A4, ELOVL2-AS1, OR6K6, B3GALNT2, TCEA1, CTNNA1, ZNF202, MAFG, SLC25A26, GIN1, GCLM, FARP1, GABARAPL1, DYDC1, RAET1G,
HMGB3P1, FHL1, RAB11FIP2, PEA15, JUND, HTR7P1, OSR1, SAMD9, NR3C1, LOC652276, PCK2, TVP23C, RETNLB, SNORD38B, NPCDR1, NR1H4, RPL10, DYNC2I2, GTF2H3, BRD3, KRT35, AIMP1, ZSCAN2, RABL2A, OR7E5P,
UCN3, DOK2, RBPMS, SIGLEC11, TRMT13, GDNF, SMC1B, RTL9, LOC100506242, CREBBP, MAP1A, TRIM16L, UGCG, TRIB3, SNORA60, CLSTN2, AGRN, FKBP9P1, AFF3, PAQR7, PATZ1, IDUA, PTGER3, IL1RAP, HERPUD1,
TMEM26, MIR182, KIRREL2, PTPRB, ZBED2, SYBU, TMEM117, NXN, PCDH10, SYNPO, SH3RF2, ADCY4, IFTAP, SLC16A7, VMA12, LOC100288594, LCE3B, PLA2G4D, NALCN, FLNC, SLC2A12, ADAMTS3, ABLIM1, ZDHHC14, LGALS4,
PDE5A, INSIG2, CCDC59, HHAT, HSPB9, TEKT2, QRICH2, KRTAP1-5, DCUN1D2, KCNT2, EIF4EBP1, FAM219B, NUBP1, COQ8A, PTPN21, TSPYL4, ADHFE1, CLIP4, TFR2, SP2, MYO15B, SSBP2, ZNF133, KRTAP1-1, FIG4,
PLCB1, ZNF827, NOTCH1, PIGK, SDSL, FKBP4, LOC100287869, MST1, ZRSR2P1, DDAH2, CAB39L, EPG5, FLG2, HS3ST5, OR4F29, YIPF5, WEE1, TMEM71, VSIR, ZNF587B, STING1, FAM171B, LOC728093, NDUFS7, BEX4,
ABCB4, MIR495, PGD, NKAIN3, ABCA11P, LOC554249, ANKRD22, ARHGAP42, SLC8A1, SLC22A23, COL4A1, TSPYL5, FAM13B, TMPPE, MIR211, UGGT2, BAALC, ALDH1A1, CRYGC, MAB21L3, NOVA1, DHRS3, VGLL3, ANKRD20A19P, MARCHF11,
LMF2, ARF6, ABCA3, TFE3, ARRDC3, OR5M3, UNC5B, SLC12A4, TACC2, SPATA31G1, CRYBB2P1, PLEKHM3, DNAJA3, MFF, IVNS1ABP, EDA2R, DISP1, SH2D1B, TET3, SNHG1, LOC100129476, PLRG1, C11orf16, EMC1, FAM120C,
SH3BP5, ARID3B, ZNF521, FBXW10B, GPS2, PVALB, B4GALT6, GPAA1, CYB5D2, RNF144B, MGC70870, GIGYF1, LTB, KCNH1, KRT33A, PDE1C, SPEF2, BRSK1, LOC100289580, HFM1, HS3ST3A1, MKX, S100A14, SLC16A9, ST3GAL1,
TSC22D2, DPYSL3, HIVEP1, TPRA1, CA13, LIF, KRTAP5-8, RASEF, MS4A1, RHOT1, TIGD2, MAFF, ANGPTL2, KATNB1, INHA, STAT4, NEK7, MIR516B1, C8orf58, GPC6, GLG1, SOX7, SIAH1, DEFB109B, SEPTIN14P20,
BAIAP2-DT, RHD, TFRC, LHX8, GRPEL2, BACE2, MIR299, SPATA21, MIR138-1, STRIP1, TLN2, MIR487A, CTBP2, CXXC5, ANKRD13A, CRISP3, ECHDC2, SPATA9, TAS2R14, GATA1, UGDH, OS9, CRIPAK, RBMY2EP, FAM186A,
NTN4, LOC100128830, FICD, USE1, SNORA70B, ALDH1L2, DAB1, MOB4, LINC00304, CTAG2, USP19, NDNF, CALML6, LHB, FLJ44881, PSCA, BACH2, PIWIL4, CIAO2B, GRK5, IL2RB, STK17A, SCN9A, ZNF33A, KIAA1671,
NODAL, SASH1, TNFSF18, WWC2, SSTR1, WNT3, POLR1HASP, APOL6, FLG, ENTPD7, CCDC148, PELI2, UBE2D4, PCDHB4, CDK20, ABTB2, SATB1, PSMB5, CYP4Z2P, IGFL3, GSDME, ERAP1, ERGIC3, ATP6V0E2, SERPINE2,
PPP1R14C, SLC4A4, LRP10, OR6P1, CPXM2, EIF2S2, RBMS3, OR2T6, IL15RA, HDC, CNKSR3, CASP9, IQCN, CASTOR3P, CCR2, ANKZF1, ZFX, GREM2, LOC643837, COL15A1, LAT, INSL5, LOC613037, TSPAN2, TMED4,
HSPA13, STARD9, MOCOS, MYDGF, LIM2, ULBP1, GABRE, OR10A2, RNF41, FAM86C2P, LRRTM2, OTUD1, ADGRD1, TPTE2, HACE1, PLOD3, PSG5, SYNPR, MYLK4, MYRF-AS1, HLA-H, MAGEA9B, ZNF829, FAM74A3, MIR25,
PRDM5, NUB1, DRAM1, TP53TG3B, COL11A2, NFE2L1, HINT2, USP40, LACC1, RUSC2, SLC16A14, PTHLH, GANAB, PAPPA-AS1, SNORA67, RALY, SNORD43, DTX4, C1D, AHRR, LRFN1, ROGDI, STAT1, MEST, TMEM51-AS1,
CCDC184, HAX1, H4C8, COLGALT2, MAPK8, PPP1R3C, SMURF2, SNORD6, HEMK1, IFRD2, MID1IP1, GZMA, SNORD82, MTHFD2, DAP, ZBTB14, PRELP, TBC1D10A, SEPSECS, IARS1, GK2, COLEC12, TMEM132A, LPA, MIR455,
ZDBF2, GLS, NAXD, TXK, OPN1LW, JADE1, PLEKHH2, IL15, FLJ44896, TTTY13, SLC43A2, B4GALT2, SNORA8, BCAT1, MIR516B2, NCKAP5, ADGRB2, KLRC4-KLRK1, SYNJ2, DAGLA, TESPA1, PGBD4, FER1L6, PCDHB18P, FBXO42,
PLK2, SLC2A1, SDC2, ZNF33B, CETN3, PCDHB6, HINT3, LOC100287792, SNORD37, SLC47A1, MTHFD2L, HLA-DRA, JAM2, ITGA11, TAF6, MUC21, RPS6KA6, GSTM3, NAALADL2, EIF2AK1, PPFIA4, IL24, RGL4, SGCD, THSD1,
SNORA70, IRF1, MAN2A2, LOC554206, TMEM9, ZNF408, ZBTB40, NEDD4L, RP9P, C1QTNF2, SGF29, SNORD61, GOLGA6L3P, PIM1, CA3, MIR485, PTS, MYO1B, SLC9A7, IQCJ-SCHIP1, PLA2G4B, BICD1, ANKRD29, ACOT12, ZSCAN5B,
DYNC1H1, RGS20, LAMB2, NPAS4, TMEM128, EEIG1, SPATA25, GARRE1, SLC38A1, NLRP10, PIK3IP1, KCNK17, DTWD2, GAP43, CPA3, KPNA5, PDGFA, MGC72080, SOS2, TMPRSS4, DNAJC19, ID4, FLJ32742, SNORD24, CSN1S1,
GAB1, ZNF770, TMEM45A, AIFM2, TNFSF15, SH3GLB2, P3H1, HCCS, CYP2A7P1, RNF169, C9orf153, MAPRE3, GCLC, PHIP, RBM24, F7, MRPL38, ABTB3, TPD52L1, SLC1A6, ARID5B, FASTK, ALS2CL, SWAP70, LOC100288778,
NGEF, PKD1, NPFF, MAF, CFAP418, COX19, LARP6, ERVFRD-1, TNIP3, CDC42EP2, MIF4GD, ITGA7, APLP1, DDX4, SEMA6D, SDC4, JDP2, KRTAP4-1, TM4SF4, MIR365A, ZSWIM6, LOC338799, MIR23B, B3GALT2, HMGCR,
KIAA0087, NAV3, SERPINI1, WNT5A, PLCB4, LRTOMT, LOC100129888, YTHDC2, LRRC15, ATP8B1, GALNT12, FAM86B1, MACO1, H1-9P, GPRIN2, TMEM135, DRD1, LOC400657, SNORD56B, ARL4D, GOLGA2P3Y, PPM1M, STPG2, RAB3GAP1, SLC22A15,
TEAD1, CYLC2, DACT1, NUPR1, PIK3R6, FLJ31958, SPOCK1, MCC, PDK2, AGPAT4-IT1, ANK2, ARHGAP5, HEATR5A, BMPR1B, ZSCAN23, MTMR3, PTTG1IP, SNORD117, P4HA1, CDH13, JMY, RPTN, ALDH2, PPFIBP2, ZNF706,
OR9G4, ZCCHC8, MIR377, XPOT, OR2T10, WDR45, MACF1, PALMD, CLCN3, SNTB1, CDH6, JADE3, SEMA3B, SNORD42B, KCNB1, TCAF1, ASTN1, JRKL, MIR504, RELL1, CNTN6, NANOGP1, CBS, GCNA, TUSC3,
AKAP12, FOXD1, RSPO2, BFSP2, KLHL28, ERC2-IT1, FCGRT, LOC100288332, CHRM3, C1QTNF3-AMACR, LOC100132147, FAM131A, PODXL2, SLC35A5, C1QTNF8, RDH11, SIRPG, RALGPS2, SCRG1, PIGL, ADAMTS20, GSAP, VHLL, MAGEB3, WNT16,
PEAR1, CMKLR2, BMERB1, ACAN, REXO2, SNORD63, LOC401296, OCLN, TDRKH, C17orf75, TUBAL3, TCEA2, PRKCA, PDE4B, BTBD10, TSTD2, TMEM106A, MFSD1, OR10A7, CALD1, KRT16, DLG3, ELFN1, FAM86B3P, ETV6,
TALDO1, TYW3, AKR1C1, TFAP2A, ADAMTS5, U2AF1L4, SYS1-DBNDD2, SLC4A7, DLX1, NMNAT3, E2F5, RIT1, FRMD6, LGR5, CACHD1, CD177, LOC100133161, TLE3, SH3BP1, CYFIP2, KLF4, ADCY9, CCL8, BTN1A1, FRMD4A,
BMP4, PIGT, LOC647983, LBH, PAPPA2, AFAP1L2, PGPEP1L, MAP3K7CL, ZNF468, CCDC91, NCAM1, JAG1, SINHCAF, AGA, SNORA7B, ATF4, LOC57399, SOX4, IFNA6, TPTE2P3, SPPL2A, MAPK8IP1, SAMD12, SYDE2, VTI1B,
BCL2L13, NFIB, ELOVL2, TYW1, PROK2, GXYLT2, NOL4L, FLRT1, HEMK2, SFMBT1, GJA5, UCHL1, BCORP1, MBTPS1, GID4, GBP5, FAM227A, OFCC1, LOC440993, NXPE4, C12orf57, GABRB1, BCL2L15, OR4E2, USP5,
HLA-B, PPT2-EGFL8, CFAP57, RELN, FUCA1, HS3ST3B1, RARRES2, SNORD116-13, FAM209B, PMF1, PPP1R15A, PCDHB14, SNORD4B, PRNT, RRM2B, CYP3A4, PKD2, ALPK2, ARHGEF16, POTEA, IQCF2, SLC25A36, CHAC1, FLJ23867, CARD11,
LCN8, NRG1, ODC1, TTLL1, SNORD42A, LGMN, SNORD109B, ACTR3C, IDS, ARK2N, PDLIM7, GRPR, PATE1, TAPBPL, BICDL1, LRRC2, CCN3, DAB2, FAM149B1, HSPA4L, GFOD3P, PCDHB12, DENND5B, PM20D1, PTK7,
HMBOX1, KRT7, LOC349196, TRMO, NTRK3, TMEM209, CST11, LOC100132686, PRRG3, PLPPR4, THOC6, MIR140, FNDC1, ABCB6, TMEM231, COMMD9, ARHGEF2, ISLR, BTG2, RTN3, POLR1E, IRS1, UBE2Q2P2, TP53BP1, ZNF773,
IKZF4, ARHGAP5-AS1, TMEM170A, UBXN10, TOPAZ1, HEPN1, EMC10, PNPLA4, SERAC1, NOMO3, LRP6, OR2L8, MAN1B1, IL20RB, DCD, TUBA3E, ADAMTS10, CLDN1, FLJ43315, CNNM3, CCL13, SCARNA7, LOC654342, TVP23C-CDRT4, GSDMB,
MIR181A1, INPP4B, PLD1, ACACA, ADAMTSL1, CLEC2D, HLA-G, ETFBKMT, SSTR5, ZDHHC15, RNU105B, ADAM15, CNN1, NHS, TSG101, ROBO3, FLJ37035, RAB33B, PLA2G4C, FBXL19-AS1, STYK1, MYNN, CLTRN, GPR50, SNORA58,
ADGRA3, PPIP5K1, KCTD15, FAM27E2, UBL3, NR1D1, LYPD4, CDRT15P3, BTF3L4, SUPV3L1, LDLRAD2, OR4C46, ZNF449, SLC27A1, SMIM21, GDI1, SEL1L3, OR1I1, TMEM234, GTSF1L, ZFAS1, LILRA3, SSH1, SMG1P1, DORIP1,
RXRB, MKRN9P, SMG5, FBXO27, OR5L2, ZDHHC7, SNORD64, ADAM12, BRINP2, KCND3, SERPINA3, MBLAC2, TMEM131L, TULP4, AQP7P1, LOX, TENM2, CBLB, TMC1, DBIL5P2, BEST1, HLA-F, BDKRB2, ZNF175, LOC728888,
CD44, LOC100287290, LRRC37A6P, CYP4F29P, MED20, DKKL1, CRYGN, NMRAL2P, MTHFD1L, PCDHB15, RASSF5, DDIT4, AJUBA, KIAA1656, HSD17B6, OR10A3, SMOX, PIP5K1A, LOC100128775, ADRA1D, PLCE1, CYP2R1, PKD1P1, LOC728741, KISS1,
WDR74, LINC00308, CDH2, PTPN4, FIBIN, FAM20B, KLHL5, FOLH1, CIB4, DOK6, USP17L9P, GALNT16, SVEP1, ME3, ERVK13-1, SHMT2, BRPF3, LINGO1, PLOD2, TAX1BP1, FLJ35024, LOC100132099, BTBD3, MIR503HG, VEGFC,
PRPSAP2, DNAJB1, GCNT4, ZMIZ1, LAMA3, YARS1, FGFR2, BACH1, TMEFF1, CITED2, HYOU1, KRT34, ZFAND5, RGS5, IL36A, SCAND2P, LOC100996455, NAAA, TNNC2, RHOBTB1, THBS2, ASF1A, ALG13, PDK1, WASF1,
LIMS2, P2RX1, PDIK1L, BRS3, LOC643406, APOC4, CTH, PCDHB3, APP, PLEKHA3, CCN2, BCKDHB, PRKG1, CPA4, WDR17, KRABD4, IGFBP5, C11orf87, TAAR2, CCL26, GALM, GOLGA8O, FLYWCH1, SIPA1L1, ZNRF3-AS1,
BTG1, SNORD44, STC2, IGLJ3, MROH5, KIAA0513, PIP5K1P1, GPR75-ASB3, PRM2, BEND7, RHPN2, CCL24, ARB2BP, OR8U3, DCLK2, ZFP3, NSUN7, ZNF302, LOC654780, TLK1, UIMC1, PSG3, C14orf39, HMCN1, FUT5,
COL27A1, DHRS12, SLC6A17, FAM107B, EDIL3, OR4F15, PIEZO2, PDGFRB, PLXNA1, DRC3, RNF32-DT, GNB5, CFB, SEMA6A, TPH1, FHL2, MAMLD1, ATXN2L, CYP2D6, KANSL3, SMPD3, GBP2, THEM5, HINFP, KDM8,
ATF6, TMEM132B, PRDX1, CEP41, ATP6V1E2, ZFP64, OR2AK2, SNORD116-21, PTGFRN, RARG, CABCOCO1, LOC100499221, PCID2, TGFBI, GOLGA8B, PTPRT, AARD, LOC100288160, SNORD115-32, UBXN6, BUD23, DNM1P35, EPHA10, DNAJC18, KRT32,
NLRP11, PRKCSH, MXD1, SLC48A1, IGFBP3, ANKRD11, WDR48, TLCD5, ZXDC, RAPH1, TNS3, RWDD2A, INKA2, HSP90AA6P, LEPROTL1, LOC400707, GPRASP1, P4HA2, LRRN1, SLC25A37, RAB3IP, PLGLA, FLJ46361, FUT2, KRT6B,
FOXP1, PANX2, TUT1, B4GALT4, IFFO2, CCL16, HSFX1, PCDHB16, ACER2, ABHD4, FLJ42627, PGAP1, ARL4C, CACNB1, MSMO1, ZNF345, MEX3C, SLIT2, CASD1, CATSPERG, ENPP4, TSPAN4, GBP4, RASGRF1, IFT140,
SBF1, RTP4, UCP2, DDIT3, SLC24A5, LINC00665, C5orf34, NRK, PRSS23, COQ4

Set: dexamethasone homo sapiens gpl6244 gse20963 chdir
Study: GSE20963
